Set: MW-STK33-22
Species: Homo sapiens
Database: Enrichr library LINCS L1000 Chem Pert Consensus Sigs
Set type: genes differentially expressed after treatment with a drug or compound
Resource: https://maayanlab.cloud/sigcom-lincs/#/Download

Up-regulated or higher (248):
ADA2, ADGRA3, AFG2B, AGPAT5, AGRN, ALCAM, ANPEP, APBB2, APOD, ARHGAP29, ARHGDIB, ARID4B, ASF1B, ATP5F1B, AURKA, BASP1, BCAM, BDNF, CAMKK2, CASP10, CAV1, CAV2, CCNA2, CCND1, CCNF,
CD200, CD320, CD93, CDCA3, CENPE, CEP170, CEP55, CERS2, COL18A1, COL4A5, COL4A6, COL9A2, CPB1, CRYBG1, CTSV, CUX2, CXCL1, CYTL1, DGKZ, DLGAP5, DLK1, DMD, DSG2, ECI2, EFHD1,
EFHD2, EGLN2, EIF4G1, EIF5B, ELK3, ELOVL5, EPB41L2, EPB41L4B, EPHB2, ESPL1, FABP5, FAM171A1, FGFBP1, FGFR3, FKTN, FNBP1, FOXA1, FST, FUT9, FXYD5, FZD2, GALNT2, GNA11, GOLM1, GREB1,
HIP1R, HMG20B, HNRNPA2B1, HNRNPM, HOXB6, HOXB7, IARS2, IFITM1, IFITM2, IFITM3, IGLL1, IKZF1, IL27RA, IMPDH2, INHBB, INPP5E, IPO13, IRF4, ITM2A, ITPKB, JAG2, KANK1, KCNMB1, KDM1A, KIF1B,
KIF20A, KIF23, KLK10, KLK11, KLK6, KLK8, KPNA2, LIMS1, LMNB1, LMNB2, MAGEA1, MAP3K3, MAPK1IP1L, MARCKSL1, MARK4, MCAM, MCM3, MDFIC, MDN1, MFSD12, MINK1, MKI67, MKNK1, MMP10, MNAT1,
MRPL16, MT1E, MT1G, MT1H, MT1HL1, MT2A, MTUS1, MUC2, MYB, MYBL2, MYO5C, MYO9B, MYOF, MYRF, NAT1, NCAPH, NCLN, NDC80, NID2, NIT1, NMU, NOTCH1, NPEPL1, NR2F6, NUP188,
NUP62, OPRPN, OXA1L, OXTR, P3H2, PASK, PBK, PDHX, PF4, PIEZO1, PIK3C2B, PIK3CD, PKP2, PLAC8, PLIN3, PLK1, PMPCA, POLR2A, POLR2L, PRPF4, PSMD5, PSMD9, PTPRE, PXDN, RAB8A,
RBM14, RBM25, REG3A, RERE, REST, RPAP1, RPS6KA1, RTN2, RUNX3, S100A11, SBNO2, SCGB1D2, SDC3, SERPINB9, SERTAD2, SF3A2, SH3BP4, SHB, SHCBP1, SLC25A3, SLC2A4RG, SLC75A1, SMARCA1, SMC1A, SNRNP70,
SORL1, SPAG5, SPEN, SPON1, SRC, SRGN, SRM, SRPX, SST, STAB1, STRN4, SUPV3L1, SUV39H1, SYNM, TACC3, TARBP1, TES, TGFB1I1, TLE1, TMEM158, TNFRSF1A, TOB1, TOR1B, TRIM28, TRIP13,
TTR, TUBB3, TUBB4B, TUBG1, TUT4, UBE3B, UBE3C, USP6NL, VASP, VPS72, VTCN1, WASF3, WDR37, WLS, WNT5A, XPO1, YES1, ZBTB18, ZDHHC14, ZEB1, ZNF217, ZNF589, ZZEF1

Down-regulated or lower (247):
ZBTB38, GZMA, BEX4, NDUFB4, ISL1, ADH1B, RPS4Y1, VPS28, PDZK1IP1, IFI27, BFAR, MAGT1, VEGFA, HSPB8, PLOD2, KRT13, DNAJB6, ING3, BBOX1, ITPR3, AKR1B10, KLHL24, TACSTD2, ASPN, FAM162A,
ISG20, DNAJA3, ACP5, DEPP1, HTATIP2, MAFF, ZNF331, DNAJC12, GUCY1A1, HSPA1A, KDM5D, TGFA, TSPYL5, CYP1B1, NELL2, ST6GALNAC5, RARRES2, KCNK3, FKBP11, RBM34, ANXA10, CEBPG, GPNMB, SKAP2, KCNJ15,
MAF, FAP, EMX2, PELO, CAST, MAST4, VCAM1, NPIPB3, NFE2L2, IGFBP5, DYNLRB1, PLSCR4, POSTN, ZNF652, LDOC1, ADIRF, DMAC2L, GCHFR, MYH10, PDE1A, OAS1, INSIG1, DCN, S100P, LXN,
GULP1, CTSH, MFGE8, BTG3, TIMP3, C7, ALOX5AP, PHGDH, UPF3A, HMOX1, NFASC, PLN, AEBP1, SAT1, FHL1, PDIA3, AKR1C3, MCOLN1, MYLIP, MTCH1, TMEM47, SFRP4, ENOPH1, C3, CRYAB,
IFRD1, NUPR1, TLK2, JMJD6, PSAP, PRDX2, DDIT4, HERPUD1, RNASE6, FXYD3, ITGBL1, CSTA, AQP3, NR1D2, SELENBP1, PPP2R5E, CLEC7A, QPCT, DIAPH2, PRUNE2, TCIM, TMBIM4, DNAJB9, SLIT2, POLD4,
SLC24A3, BDH2, TNFAIP6, RCHY1, PBX1, PER1, CFI, GPM6B, AOX1, BICC1, PMM1, OSER1, TREM1, MS4A4A, ATP6V1F, LARP6, NDUFB7, CD52, LTF, MPHOSPH8, GSAP, MAFB, FIS1, ELOB, MOXD1,
AKR1C2, SELENOP, LMBRD1, MS4A6A, CCNB1IP1, ZBTB20, NAMPT, NANOG, PRELP, HSPA13, BIRC3, SLPI, NNMT, AKR1B1, LIMCH1, CRISP3, MSLN, CD69, RNF128, ENO2, CXCL12, ZNF136, NPY1R, NR4A2, PLPP1,
SCD, SH3YL1, P4HA2, SCD5, PTER, SCAND1, MFAP5, IFT27, ID1, C1R, TMEM45A, IRS2, HNMT, CYP4B1, ATP8B1, ATP6V1E1, ABCG1, PTGIS, GPX3, ANK2, OXR1, COL4A3, PPFIBP2, SPINK1, CCN3,
GCH1, MGP, SAMSN1, PDE8B, SDC4, SLC4A4, ZNF91, CRISPLD2, NDN, CEACAM6, DDIT3, VLDLR, TNFSF13, CDK2AP2, DLD, TMEM100, ADAM28, MAP1LC3B, BUD31, LUM, SLC16A4, TBC1D8B, FOXO3, PHLDA2, RGS1,
SLC7A7, FOS, CLIC4, COX7A1, POLR2I, GUK1, THBS2, OSBPL10, CYFIP2, PSCA, FXYD6, KLF9, CD14, VAT1, SULF1, ABCB6, HSPA2, ERGIC3, BCAS2, AGTR1, SEL1L3, WEE1
